Organism: Rattus norvegicus
Source: Enrichr library DrugMatrix
Set type: genes differentially expressed in rat or human cells and tissues after a compound
Resource: https://ntp.niehs.nih.gov/drugmatrix/

Up-regulated or higher (299):
Tcea3, Pfdn5, Cd302, Mrpl17, Ppie, Lias, Nr1h4, Slc22a7, Marchf6, Rnf128, Tyrobp, Ndufa5, Mrps12, Uxt, Cops9, Ankrd13c, SULT1C1, Nek7, Abhd8, Cmbl, Npm1, Clns1a, Naxd, Rpl12, Bet1,
Rps6, Pbld1, Inmt, Psmb7, Cyp7a1, Cdo1, Vps29, Exosc4, Dnpep, Ccdc126, Eef2, Wbp2, Erlin1, Stn1, Baat, Pemt, Tpd52l2, Unc50, Fahd2a, Stac3, Canx, Pop5, Top1, Ddc, Rpp14,
Ghdc, Nme3, Cul3, Mrpl21, Gstt3, Sec23b, Sirt7, Larp7, Ube2b, Pon1, Dnajc15, LOC679725, Cops4, Fmc1, Papss2, Timcc, Dpys, Jade1, Echdc2, Pyroxd2, Cdc50a, Cox19, Fcf1, Dusp11, Acaa2,
Gnmt, Mtarc2, Ctla2a, C18h18orf32, Psmb3, Timm13, Psmc2, Cryzl1, Hsd17b6, Sar1b, Rbbp6, Nae1, Txn1, Tmem50a, Wdr11, Rab29, Lmbrd1, Impa1, Asgr2, Rnd2, Serbp1, Sult1e1, Lrp11, Hao2, Aldh3a2,
Ugp2, Serpina3n, Eif5, Zfand6, Timm10, Actl6a, Pex39, Tln2, Cbr4, Proc, Hprt1, Asic3, Sephs2, Yrdc, Slco2b1, Rab11a, Auh, Phb2, Cog2, RGD1564906, Nudt16l1, CES5, Rreb1, Psme1, Camk1,
G3bp2, Kat2b, Osbpl9, Pah, Zfp277, Ndufb11, Usp18, Gc, Alcam, Aadac, Dcxr, Amacr, Apoa2, C5l1, Atp6v1c1, Hnrnpk, Rpl10, Snrnp27, C1h11orf58, Sec11a, Cyp2c22, Lamtor2, Selenof, Tcp1, Acsl4,
Dnajc24, Puf60, Cmpk1, Psma6, Cept1, Fkbp1a, Tarbp2, Hdip1, Cyb5a, Cnppd1, Nipsnap1, Mrpl14, Nedd8, Eif2s1, Nsmaf, Kgd4, Gstp1, Xylb, Vps25, Rbis, Ftcd, Itih4, Tmem256, Dmac1, Hacl1,
Ubl4a, Adtrp, Ammecr1l, Fcna, Spp2, Rrp7a, Tmed10, Tbca, Cd1d1, Cxcl12, Mbl1, Psmb10, Polr2f, Pfdn1, Sdf4, Nufip1, Abi1, Cox14, Nfe2l2, Sf3b2, Grpel1, Mterf4, Stt3b, Urod, Diaph1,
Mtus1, Clybl, Eif4a1, Mrps23, Txndc12, Fcgrt, Lage3, Ivns1abp, Tmed7, Thap3, Fth1, Haao, Prodh2, S100a16, As3mt, Srd5a1, Hspe1, Mrpl32, Gsta2, Baz1b, Katnbl1, Sds, Tspan12, Rps10, Tmem223,
Ctsf, Cyp2a2, Mrpl28, Rpl39, Ttc1, Gusb, Nob1, Gchfr, Rpsa, Rpl10a, Tbce, Washc3, Rpl23, Qprt, Arf5, Selenow, Babam2, Decr1, Plrg1, Cpt1a, Fetub, Mgmt, Ahcy, Dram2, Fmo5,
Pccb, Rps19, Atp6v1h, Serpina7, Bri3, Ephx2, Pgcka1, Pgap6, Polr2i, Fndc3a, Usp3, Hsd17b2, Wfdc2, Med21, Ltap1, HSD3B, St3gal6, Serpina10, C1qc, Gle1, Stat2, Emc3, Shmt2, Mrpl9, Mrps5,
Rbp1, Eif2s2, Apcs, Rps15, Mat2b, Col18a1, Fgf9, Orm1, Bola1, Itpa, Use1, Glyatl2, Slc22a18, Atp5pb, Ndufb8, Mrps33, Pcolce, Mpnd, Tmt1a, Cstb, Mat1a, Naxe, Dlc1, Vamp4

Down-regulated or lower (301):
Selenbp1, Taldo1, Itih3, Tsku, Zfp644, Rpl29, Suclg1, Cyp2e1, Cd74, Pxmp2, Msmo1, Lsm5, Ndufv2, Ppp2cb, Gys2, LOC685548, Cycs, Cavin3, Apoa1, Tmem205, Raly, Mgat3, Carhsp1, Ttc13, Clk4,
Plg, Npc2, Adhfe1, Serpina3c, Abcc6, Atp5f1a, Rpl32, C3, Nr1h3, Vmp1, Mag, Nme2, Adora3, Rrbp1, Sparc, Gstm1, Gsta3, Ccl6, Retsat, Secisbp2l, G6pc1, Mpp1, Pecr, Gabarap, Atp5f1c, Hp,
Hexa, Ldhal1, Slc16a1, Fabp7, Mal2, Pcbp1, Clpx, Lypla1, Gamt, Gda, Tst, Mvd, Gclc, Abcb6, Atp5f1d, Yars1, Nlrp6, Scp2, Pnp, Psme4, Acadm, Sert1, Pnrc1, Rida, Ndufa3,
Sod1, Stard10, Lipc, Ces1c, Acy1, Pgk1, Bkgd, Ppcs, Fads1, Mrpl16, RGD1565157, Clta, Grn, Igfbp3, Nrep, Gdi2, Ibsp, Osgin1, Napa, Fasn, Dpyd, Tmbim6, Nsdhl, Sult1a1, Copb2,
Ppdpf, Mif, RGD1561181, Tmem14c, Acox1, Prph, Dgat2, Uqcrc2, Sqor, Msrb1, Inhbe, Ttn, Rps11, Fads2, Tmem97, Cops2, Fgb, Cyp2c11, Ca3, Ppa1, Cyp3a18, Erp29, Dusp3, Copz1, Glod5,
Acly, Otc, Cox5a, Calm2, Tpt1, Atp5mc1, Atp5mc3, Zfp36l1, Ndufb5, Cyp4f6, Smpd1, Glul, Dnajc3, Fabp1, Acads, LOC120101643, Smad5, Map2k5, Fbxo9, Pcca, Gjb1, G0s2, Serpina11, Cisd3, Ephx1,
Snw1, Pck1, Cyp3a23-3a1, Dynlt3, Akr1a1, Tfam, Dhrs3, Arl6ip5, Tmem254, Ehhadh, Pon2, Tsc22d1, Cyp2c6, Abcb11, Vdac2, P4hb, Rnase4, Ldha, Cideb, Creg1, Apoe, UGT1A6, RGD1309362, Ndufs2, Tmem176a,
Pc, Ybx1, Manf, Plpp3, Dstn, Cbs, Tmem150a, Pmvk, Serpina3m, Commd6, Trap1, Mgst1, Oas1k, Phlda3, Psma4, Atp5po, Gars1, Sdhb, Serp1, Eif4e, Etfb, Khk, Atp5mc2, Fam120a, Nudt4,
Rdh7, Adipor2, Ube2l6, Slc27a2, Park7, Timm8a1, Serping1, Sigmar1, Cfi, Alb, Mrps35, Avpr1a, Slc25a3, Smim14, Nit2, Rnf130, Me1, Tmed9, Echdc1, Amfr, Pklr, Cd14, Pxmp4, Hspa5, Popdc2,
Ak2, Mtarc1, Prdx1, Depp1, Pdia5, Pgam1, Nit1, Ran, Insig2, Pts, Tacr1, Apoc1, Csad, Chpt1, Stmn1, Selenop, Ppp1r3c, Mdh2, Tspan31, Gckr, Cox7b, Nr0b2, Lman1, Wbp1l, Ndufb7,
Plin3, Parp16, Sult2a1, Tars1, Vtn, Cyp1a2, Ip6k1, Rtcb, Cpb2, Vkorc1, Fbxw5, Gck, Tmed2, Ang, Akr7a3, Pfkfb1, Rps8, Mpc1, Serpind1, Azgp1, Pdia3, Cops6, Csrp1, Nlgn2, Hibadh,
Lamtor4, Eci3, Adh1c, Comt, Cp, Pmpca, Hsd17b10, Rps17, Cth, Ei24, Gbe1, Pgrmc2, Aadat, Mgat4b, Hrg, Acss2, Alad, Slc34a2, Klkb1, Ebp, Sumo3, Sypl1, Rps3a, Acadl, Ugt2b15

Gene set: Lomefloxacin-2000 mg/kg in CMC-Rat-Liver-3d
